RPL22L1
Homo sapiens, CM4AI KOLF21J CRISPRi Gene Perturbation Atlas, Harmonizome

Up-regulated genes (249):
TRPM5, NPFF, NFAM1, FOXD4, JADE3, LOC112267897, PPP1R14C, GP1BA, MYADML2, HTRA4, ZNF581, CRX, VAV1, RIMBP3C, GFI1B, POU2AF1, HJURP, RAB9B, NMT1, GTF2IRD1, MYF5, CDKN2A, CCL17, TP53AIP1, NTRK1,
KLK5, PRPH, TRPC5OS, CREB3, CARNS1, APOBEC4, LRRC71, TBL1X, GMNC, TGM1, RTN4RL1, PLET1, KLF2, HSD3B7, EPHA5, SERPINA11, OR56B4, PCDH10, NR2E1, FOXP3, FPR1, CCDC87, TBXT, F7, ALDH3B1,
MUC7, ARMCX5-GPRASP2, SPEM1, MYOZ2, SIGLEC7, LGSN, TMPRSS3, ADRB3, RTP4, LHX4, PTGER2, LRRC9, HYAL1, RGS4, LRRC75A, OR2L2, APOC4, AMER1, CCDC116, HLA-DQA1, NCR3, IL2RB, PCBP4, FXYD2, TEX35,
NEU4, PIK3CB, MTOR, NOG, ENTPD3, DMRTB1, SPMAP1, XCR1, PROZ, GOLGA7B, CYP2S1, TMEM238L, RIMBP2, CNGB1, FAM133A, NPBWR1, CTNNA2, ARHGAP42, HMGB4, RAB27A, TMPRSS2, OSR2, LY6S, VWA3B, PCDHB6,
HSH2D, TTC28, DNASE2B, TMIGD3, HEPN1, RFXAP, TCEA3, WFDC2, KRT20, C9orf50, SLC12A3, MAGEC3, PPIG, DAW1, DENND2A, GLYATL1, TWIST1, CABP7, TMPRSS13, WASF2, EDN1, CCDC57, PABPC1, SLC6A13, RSPH6A,
GSTM5, DDX46, FNIP1, UBE2G2, F2RL2, LEP, IL17REL, IMPDH2, GRAPL, CLDN9, NLRP6, DOK7, IL11RA, SLC6A16, DAND5, KATNBL1, B4GALT1, PTH1R, DRD2, MYH8, GNAQ, C17orf78, DYNLRB2, MORC4, LKAAEAR1,
SPINK1, ADAM29, PITPNA, RSAD2, CHRNA10, DEFB124, CTAGE4, SLFN14, VMO1, EMC7, LHX5, AKR7A3, TBX5, MYMX, CATSPERH, FGFBP1, GADL1, ACSM4, KCNA6, LDB3, ITGA6, CCNI2, KRTAP10-2, SLC25A45, SETD5,
ETS2, TLX2, BAAT, ASIC4, MAGEA2B, CCDC28B, STING1, TOX3, NOTUM, NDP, BHLHA9, GRIA2, CCDC54, POPDC2, MEIKIN, NLRP9, DHFR, MEIOSIN, ALDH1L1, SLC25A34, KPNA2, RNF168, TAS2R10, FSCN2, GOLGA8O,
SUN3, SLC5A1, CFHR4, RHCG, PLSCR5, CHRNB2, CD27, PGPEP1L, MTG2, LGALS2, CRTAM, AKR1C8, RHEX, SYT17, EBF4, HTR3C, SYTL4, ITGB2, FOXN4, SSTR4, SMLR1, IGIP, GARIN6, LONRF1, VSIR,
LOC124909439, FMO2, AMDHD1, RBP4, NOTCH2NLB, KRT81, CPO, JAML, CPLX4, MTA3, ANKRD2, OR4D9, REELD1, SLC2A2, GDF10, SAMD9, TSSK4, CHRNA9, AKR1B15, SPATA31G1, ZAR1L, OR51A4, PBX3, GRAP2
